# CPC019 HEPG2 6H-BRD-K38340366-10.0

Organism: Homo sapiens
Source: Enrichr library LINCS L1000 Chem Pert
Set type: genes differentially expressed after treatment with a drug or compound
Resource: https://clue.io/

Up-regulated or higher (25):
- BRAP (BRCA1 associated protein)
- CAB39 (calcium binding protein 39)
- CAST (calpastatin)
- CD4 (CD4 molecule)
- COPZ1 (coat protein complex I subunit zeta 1)
- DHRS9 (dehydrogenase/reductase 9)
- EYA2 (EYA transcriptional coactivator and phosphatase 2)
- HEMK1 (HemK methyltransferase 1, mitochondrial release factors N(5)-glutamine)
- HSPA13 (heat shock protein family A (Hsp70) member 13)
- HSPA8 (heat shock protein family A (Hsp70) member 8)
- HTR5A (5-hydroxytryptamine receptor 5A)
- IER3 (immediate early response 3)
- ITCH (itchy E3 ubiquitin protein ligase)
- LDLR (low density lipoprotein receptor)
- LOC644450
- MEAK7 (MTOR associated protein MEAK7)
- NCKAP1 (NCK associated protein 1)
- NFX1 (nuclear transcription factor, X-box binding 1)
- NR3C1 (nuclear receptor subfamily 3 group C member 1)
- OR7C1 (olfactory receptor family 7 subfamily C member 1)
- OXCT1 (3-oxoacid CoA-transferase 1)
- P4HA2 (prolyl 4-hydroxylase subunit alpha 2)
- PLEKHM1 (pleckstrin homology and RUN domain containing M1)
- PNLIPRP2 (pancreatic lipase related protein 2 (gene/pseudogene))
- TP53BP2 (tumor protein p53 binding protein 2)

Down-regulated or lower (30):
- ACSBG1 (acyl-CoA synthetase bubblegum family member 1)
- ADRA1A (adrenoceptor alpha 1A)
- ARHGAP33 (Rho GTPase activating protein 33)
- ARSL (arylsulfatase L)
- ASB4 (ankyrin repeat and SOCS box containing 4)
- ATP6V0E1 (ATPase H+ transporting V0 subunit e1)
- BCAM (basal cell adhesion molecule (Lutheran blood group))
- BLOC1S1 (biogenesis of lysosomal organelles complex 1 subunit 1)
- CCDC15 (coiled-coil domain containing 15)
- CD6 (CD6 molecule)
- CEP85 (centrosomal protein 85)
- CFLAR (CASP8 and FADD like apoptosis regulator)
- CPNE6 (copine 6)
- CRIM1 (cysteine rich transmembrane BMP regulator 1)
- DHPS (deoxyhypusine synthase)
- GATA3 (GATA binding protein 3)
- GYPA (glycophorin A (MNS blood group))
- H4C4 (H4 clustered histone 4)
- HBB (hemoglobin subunit beta)
- HESX1 (HESX homeobox 1)
- HNRNPH2 (heterogeneous nuclear ribonucleoprotein H2)
- HTR2C (5-hydroxytryptamine receptor 2C)
- IL16 (interleukin 16)
- ITPR1 (inositol 1,4,5-trisphosphate receptor type 1)
- MTCL1 (microtubule crosslinking factor 1)
- NCR1 (natural cytotoxicity triggering receptor 1)
- NRAS (NRAS proto-oncogene, GTPase)
- NUBP2 (NUBP iron-sulfur cluster assembly factor 2, cytosolic)
- PLXNB2 (plexin B2)
- PTK2B (protein tyrosine kinase 2 beta)
